# EIF2AK2 knockdown 96h HA1E

Organism: Homo sapiens
Source: Enrichr library L1000 Kinase and GPCR Perturbations
Set type: genes differentially expressed after knockdown, knockout, mutation or overexpression of the named gene
Resource: https://clue.io/

Up-regulated or higher (300):
AANAT, ABHD8, ACAP2, ACSL6, ACTN3, ACTR3B, ADARB2, ADCK2, AGTPBP1, AKAP5, AKAP9, APOOL, ARHGAP1, ARID5A, ARIH1, ASIC1, ATP2A1, ATP2B3, BBS9, BEND5, BRINP2, BRSK2, BTN2A3P, C3orf36, CABP5,
CADM4, CAPN11, CASKIN2, CASQ1, CCDC181, CCNP, CDC40, CDK5R1, CDKN2D, CDS1, CHML, CHPF2, CHRNA6, CIB2, CIITA, CLN8, CNNM2, CNR2, COQ8A, COX10, COX6A2, CPSF6, CRELD1, CSDC2, CSNK1E,
CSRNP3, CTIF, CUL3, CYP4A11, CYRIB, DDO, DENND5B, DLGAP1, DLGAP2, DMPK, DNM2, DOP1A, DOT1L, DRG2, DUSP21, DUSP26, EDA, EFNB3, EIF2B3, EMSY, EPM2A, ERI3, ERP44, F2RL2, FAF2,
FAM120C, FAM90A1, FBXO40, FLJ13224, FLJ42627, FSCN2, FSTL4, GALR1, GGA2, GNAQ, GNAZ, GNPTAB, GOLGA2, GOLGB1, GOSR2, GPR157, GRIA3, GRIK5, GRIN1, GRIN2B, GTF3C5, GUCA1B, H2BC13, HBS1L, HCG4,
HERPUD1, HLA-DRB6, HOXA3, HPSE2, HSF2, HTR4, ID2, IFNW1, INTS3, IPPK, IRGQ, ISCA1, ITGB1BP2, JMJD6, JUND, KATNIP, KAZALD1, KBTBD11, KCNK1, KEAP1, KLK13, KPNA1, KRT9, KTN1, LAMTOR5,
LDB3, LDLRAD4, LEMD3, LIN7B, LOC100508797, LOC257152, LOC441204, LOXL3, LPAR4, LRRN2, MAGEH1, MAGIX, MAP2K5, MARK4, MASP1, MATCAP2, MC2R, MGAT1, MLXIP, MMACHC, MMP24, MON2, MPL, MSRA, MSTN,
MTM1, MTUS2, MYBPH, MYCNOS, MYL3, MYO15B, MYOM2, MYOZ2, NACA, NDEL1, NDUFA5, NEU3, NEURL1, NOS1, NPY6RP, NR6A1, NRAP, NRDE2, OBSCN, OPA1, OR3A3, OSBPL2, P2RX2, PACC1, PBXIP1,
PCDHGA10, PCDHGB5, PDX1, PHF2, PHF24, PI4K2A, PKD2L2, PMS2P4, PPP1R12A, PPP2CB, PPP2R5B, PPRC1, PRDM2, PRKAA2, PRKCG, PRLH, PRO2964, PTGER1, PTH, PTH1R, PTPN21, PXDN, PYGM, RAB27A, RAB3GAP1,
RAB40AL, RAB6B, RAPSN, RASSF4, RAX, RB1CC1, REPS1, RFX3, RND2, RNF122, RNF41, RPL5, RPS14, RPS28, RPS4X, RUFY3, RXRB, SBNO1, SCAND2P, SCN7A, SCRN3, SENP5, SERGEF, SIKE1, SIRT4,
SLC22A17, SLC25A21, SLC25A4, SLC34A1, SLC4A5, SLC5A2, SLC7A4, SMAD4, SMAD5-AS1, SMNDC1, SMPX, SMUG1, SNHG20, SNX3, SP2, STAM, STOML1, TAPT1, TAS2R14, TBC1D30, TBCD, TCAP, TCEAL1, TCTA, TDRKH,
THRA, TM2D1, TMEM120B, TMEM161A, TMEM183A, TMEM39A, TMEM74B, TMEM8B, TNFRSF4, TNKS2, TNNC2, TNNI1, TNNT3, TNS4, TNXB, TOMM70, TRAPPC9, TRDN, TRMT44, TRPC4, TRPM2, TSEN2, TTC22, TULP1, UBE3A,
UBFD1, UBOX5, ULBP1, URB1, USP15, USP2, USP20, VIPR2, VPS13A, VWA8, WDTC1, WNT2B, XIAP, YIPF2, ZBED4, ZC3H15, ZER1, ZFP64, ZFYVE9, ZNF205-AS1, ZNF212, ZNF391, ZNF394, ZNF460, ZNF668

Down-regulated or lower (300):
CCDC134, KIR2DL1, SCLY, PPIAL4A, HNRNPC, ALK, MPV17, DNAL4, BUB1, FANCA, ASF1B, TMEM238L, PATZ1, MYCT1, MVK, MATN1, FBXO24, TADA2A, ZNF79, TUBGCP2, ZDHHC6, TFDP1, FAM124B, NCKIPSD, OSBPL3,
CHAF1A, FAM66D, ITGB3, MYEF2, NEIL3, DUS2, KIR2DS5, RNF8, C5AR2, TAFAZZIN, GFRA2, RRH, PPP2R1B, ZBP1, SLC14A2, ZNF688, HFE, POLD4, MAP7D3, F2RL3, KRTAP5-9, HNRNPU, CEP85, CBLB, RPS2P45,
CHRNB3, TMEM151B, ARR3, AVPR2, XYLB, NHEJ1, SPC25, AMELY, LOC100129648, PREX2, SOX30, IL5RA, GPR173, PRAMEF11, NABP1, GPR32, TREM1, HS3ST3B1, TRAIP, MED7, IRGC, RPL10, ERAL1, LOC100294145, ST8SIA2,
RASSF7, PTPN6, GK2, CD40LG, ZNF35, OR1F2P, ADRB3, OCLM, SAFB, H2AP, SLC66A3, WDR55, ETV4, TGDS, IKBKE, ERCC6L, GEMIN6, GTF2E1, ZNF613, FOXM1, PARP1, NUDT7, KLF12, SFRP5, CDC25B,
TUBAL3, FGF6, RGS6, CCDC82, GPD2, EXOG, ATF7, ACTL7B, SYNGR4, CFAP46, RTEL1, CEP250, DOCK1, HLA-DRB4, SCNN1G, FOXN1, EDA2R, TXNDC9, MRPS28, RBBP9, PPARA, CATSPERG, LPAL2, AFG2B, DENND6B,
SGCD, ITGB1, SLC24A1, CENPO, G6PC2, GFRA3, PRAMEF10, DNAJA4, ZNF276, KIF24, OR7A17, FGF18, GLOD4, ZKSCAN7, SLC67A1-AS, RNPEPL1, NOL12, ZNF606, ITPR3, LOC100131298, GIN1, DRD3, PCDHA5, KLK15, HNRNPDL,
RBMS2, RIN3, GTSE1, KCNV2, ADAM20, NPHP4, SETDB1, ZNF45, TYMS, STK38, TOP3A, PKNOX1, TRADD, OR7E24, SPDL1, ANKMY1, EFCAB11, LMAN2, ZNF335, EXOC6B, AOC2, SLC11A1, CDC25C, PBOV1, LZTS1,
PLK4, SRSF7, CAPN10, DCAF15, USP39, H4C4, CACNA1I, SPAG5, CLDN11, COL19A1, SMARCD1, RAD51, CHKB, UBE2D2, LINC00474, STX2, ETAA1, GTF2A1, GFER, ZBTB14, NEK2, KMT2D, RAD51B, PDE6D, NEU2,
CCDC70, OSBPL10, PRDM5, KNL1, INSRR, NSL1, KCNC3, PROP1, WRNIP1, LARP1, ZNF197, SEMA6D, SEPTIN10, SLC36A1, SRSF1, RECQL4, RXFP3, MCM7, RSPH6A, KIF18A, GNB1L, METTL13, ZNF132, IGHG1, LRAT,
QPCTL, OIP5, SRRT, PSMC3IP, CHD1L, PKD2L1, EXD2, AUNIP, NCAPH2, SUPT20H, GEMIN7, THTPA, CBL, ODF1, HJURP, UBTD1, CSTF1, KIR2DL3, INSL6, CNNM3, SPACA1, WDHD1, PPP1R2C, NRF1, ERBB3,
RPL23AP53, RNF185, PVR, VPS26C, MMP19, NRP2, DNAJB12, ANXA2P3, CNGB3, AURKA, TROAP, HDAC6, PPP4R2, MRPL35, OSGEP, NPY5R, PGK2, SLC5A4, MUTYH, BRCA1, NENF, ARHGEF15, SMAD6, PRY, NUMB,
ZBTB25, PAK6, EIF2B4, TBL1Y, PFKFB1, GEMIN2, CEBPA, CENPI, DMC1, LIPE, CDCA3, TTC31, TLE6, NF2, PTTG3P, PIDD1, IL23A, EFCAB6, HUNK, TCF20, PEAK1, RBM4B, PAPPA, TRBV10-2, SNTB2
